# Belumosudil (mesylate)_NCI-H1573

Organism: Homo sapiens
Source: Harmonizome dataset Tahoe Therapeutics Tahoe 100M Perturbation Atlas
Set type: drug perturbation
Association: gene-drug perturbation associations by differential expression of gene following drug perturbation
Measurement: gene expression by RNA-seq

Belumosudil (mesylate) perturbation in NCI-H1573 cell line (Tahoe Therapeutics)

Increased expression (100):
EGFR GAPDH CXCL8 HSP90AA1 GPRC5A ARIH1 EFNA5 FTH1 CEACAM6 THSD4 RNF213 PITPNC1 FNDC3B MYO1E LMO7 CAV1 UBC GRAMD1B INTS6 PDE4D CEMIP SEMA3C IMMP2L EGR1 S100A10
AHNAK PHLDB2 ENO1 NFKB1 H1-0 MT2A DOCK5 ZSWIM6 IGFBP5 TANC2 SHANK2 SAMD4A STC1 TNFAIP8 PTPRM SMYD3 PARP14 LOC112694756 RPL4 MYOF SP100 ANKRD12 RAD51B CCSER1 AREG
NR4A3 ANGPTL4 EIF2AK2 AKAP12 CEACAM5 NHS KCNMA1 TBC1D8 NSUN6 EPAS1 LOC102724023 FOS IGF1R NPAS2 CD55 HOMER1 NCOA7 OAS3 B2M FOXP1 PLOD2 SLC38A2 BACE2 CMIP ABL2
CABLES1 LPP SCEL PM20D1 GNPDA1 STAT3 MT1X NEDD4L CRIM1 CATSPERB FOSB DDX60 IGFBP3 MBNL2 NR4A1 TBC1D5 MYO1D PTMA PACS1 TMSB10 CAV2 SLC12A2 SIK3 SVIL MX1

Decreased expression (100):
TXNRD1, ERO1A, NAMPT, HSP90B1, HSPA5, PPFIA1, DNAJC3, NDRG1, CES1, RICTOR, SPAG9, TMEM165, PRRC2C, TOP1, ASPH, RBM39, USP34, CAMTA1, HNRNPU, HYOU1, UBE2D3, PUM2, ZC3H11A, CANX, ZFC3H1,
S100P, PDIA3, LAMC2, PTPN12, PPP6R3, SLC7A11, MYH9, HDLBP, PAPOLA, KDM3A, ADAM17, KCMF1, NGLY1, FAM13A, CSNK1A1, OGA, BRWD1, SUCO, UVRAG, BIRC6, SMG1, GSK3B, RUNX1, OGT, GOLGA4,
RAB1A, ARRDC3, ANKRD11, RBPJ, KDM6A, WDR45B, UBA6, MARK3, HELZ, TES, MATR3, EIF1, UBR5, PGK1, ARID4B, NIPBL, JMJD1C, HUWE1, NFAT5, KDM2A, KANSL1, NUP58, YWHAZ, ARGLU1, SRP54,
PDIA6, KMT2E, SETD5, CTNNA1, MKI67, DDX17, RTN4, TM9SF3, ATP13A3, RPS3, NCKAP1, NPTN, RAP1B, TSC22D2, BTAF1, TM9SF2, GIGYF2, CLTC, RNMT, LRRFIP1, GPAT3, DDX6, GCLC, PCBP2, BRWD3
